# MGS1204 Murine age8wk gastroc casting immobilized d14 v contralateral control GSE25908

Organism: Mus musculus
Source: Enrichr library SysMyo Muscle Gene Sets
Set type: genes differentially expressed in disease samples or models against controls
Resource: http://sys-myo.rhcloud.com/

Down-regulated or lower (196):
1600014C10Rik, 1700052K11Rik, 2810414N06Rik, 2900009J06Rik, 5033430I15Rik, Ablim1, Acaa2, Acad12, Acads, Acot11, Acss2, Adat2, Agpat5, Aip, Ak3, Alad, Alg3, Alkbh7, Ankmy2, Anks1, As3mt, Asb1, Ascc1, Atp2a2, Atp6v0a2,
Aurka, Babam1, BC023829, BC048679, Bcs1l, Btbd6, C2cd2, C330018D20Rik, Casq2, Ccng1, Cd99l2, Cdc42ep2, Ces1d, Chad, Chid1, Cited4, Cmc2, Coa7, Col11a2, Cpt2, Cyb5d2, Cyfip2, Dcakd, Decr1, Dffa,
Dgat2, Dmac2, Dnlz, Dpp7, Dpp9, Ephx2, Esrrb, Evc, Fads6, Fam20b, Fam229b, Fam234a, Fars2, Flad1, Fmo5, Fndc5, Fuom, Fzd10os, Ggcx, Gmnn, Golph3, Gpha2, Grb14, Grtp1, Gsto1,
H2bc6, H3c15, H4c9, Hikeshi, Homer2, Hsph1, Idh2, Ift81, Inppl1, Iqsec1, Itgb1bp2, Kcnj12, Laptm4b, Ldhb, Lgi1, Lsm2, Lynx1, Magix, Map2k6, Map3k4, Mapk14, Mavs, Mdga1, Metrn, Mettl16,
Mipep, Mmaa, Mpnd, Mrm2, Mrpl3, Mrpl51, Mtfr1, Mtg2, Mthfd1, Myh7, Myl2, Myl3, Nceh1, Ndufa9, Ndufaf3, Ndufc1, Neto2, Nipal3, Nlrc3, Nudt1, Nudt8, Nup133, Oxct1, Oxnad1, P2ry1,
P3h2, P4ha1, Padi2, Pcp4l1, Pde4a, Pdk1, Pgcka1, Pih1d1, Plaat3, Plekhb2, Plin5, Pnck, Poll, Ppp1r11, Ptdss1, Ptx4, Rassf3, Rcan2, Rmdn1, Rnf144b, Rngtt, Rtn4ip1, Scube2, Aig1, Shisal1,
Six1, Slc25a26, Slc25a29, Slc25a34, Slc35e1, Slc41a3, Slco3a1, Smtnl1, Sord, Spr, Spsb4, Sspn, St3gal5, Stab2, Stip1, Suox, Tbc1d7, Polk, Timmdc1, Tmcc2, Tmem141, Tmem204, Tmem52, Tmem64, Tmtc1,
Tnnc1, Tnni1, Tnnt1, Tomm40l, Tpm3, Trak1, Trim35, Trp53inp2, Tst, Tuba8, Uchl1, Ung, Uqcr10, Wdr18, Wif1, Yars2, Yif1a, Zbed3, Zfp385b, Zfp775, Zfp827

Study: GSE25908
